Organism: Homo sapiens
Source: Enrichr library RNAseq Automatic GEO Signatures Human
Set type: genes differentially expressed between conditions of a GEO RNA-seq study

Up-regulated or higher (250):
MED9, PLA2G4E, SLC3A2, MEN1, SH3RF2, ZNF653, PSORS1C2, GOLGA8F, ENPP2, PTGER1, MEPCE, FAM187A, SESN2, RASA4B, EFNA1, CH17-333M13.1, APOBEC2, SYTL2, CCDC12, ZNF628, IRF1, FAM153A, ARID5B, CCL5, DRC7,
GNAI2P2, CTD-2105E13.6, SALL2, SLCO2B1, GSDMC, FAT2, RP11-958N24.2, CCDC182, EPHB2, ZSCAN16, NFASC, TEX28, POU2F2, ZNF622, ZSCAN20, RP11-12A20.6, AC011380.8, LPAR5, RP11-1023L17.2, INPP5D, IFIT3, NPY4R, ZNF668, GRIA1, CD86,
PLEKHM1, SLC3A1, ZNF184, ADGRG1, ZNF16, PPIAL4E, CA3, CNKSR1, COL11A2, GOLGA6L22, MRLN, H4C16, SLC6A11, DUX4L25, CTD-2533G20.1, ARHGAP42P5, S1PR2, CTC-507E12.1, ZNF329, CCDC174, NIBAN3, LRP1B, VPS18, SPATA17, FIGN,
EPC1, IFT20, COPZ2, NFKBIA, CASTOR2, ZNF483, REXO1L1P, DUSP5, PRAMEF8, FBXO32, SALL1, BMS1P17, AMIGO3, CCDC71, FAM110D, ARID3B, GPR87, DCLK3, SLC7A3, AC009237.2, KASH5, BMF, GABRG3, SLCO1B1, WDR37,
PLEKHD1, ID1, BPI, IER5L, CYP4F8, RGR, AC125634.1, DDX25, DNM1P46, BPIFA3, TENM4, PCIF1, SUOX, HMOX2, TRIB1, OR7E46P, MIR9-1HG, FEZ1, NEK10, DOCK11P1, DPPA4, C3P1, TTC9, FIZ1, ERG,
EVX1, NAPSA, MYO15A, IGFN1, SUSD5, FAM110A, FBXO17, ZNF865, RIPK4, OTX1, KCNQ3, ZSCAN22, RP11-822E23.6, FAM53B, AGT, CHST10, RP11-402P6.13, ZNF317, FOXD4L3, MYO15B, SLC5A12, KCNJ15, MROH5, MEGF10, ACSM1,
EPHB3, MGC2752, HEATR9, PYGO2, CD300E, NRDE2, TTLL9, CLK2, OTOG, HRG, APOD, LRMDA, ZNF574, LCMT2, ZNF578, GUCY2EP, DISP1, DUX4L16, YPEL2, COL19A1, SPATA2, SPATA31A3, CAMK2A, GPANK1, MGAM2,
SPOCD1, KIR2DP1, TMEM145, RIN3, LILRB1, PAK6, EIF4A1P8, OSER1, HM190170.1, RPL13AP3, PRR29, E2F2, NXF5, SPHK1, ISL1, FBXL7, KIF19, CTC-311G1.2, ZFP36, ANKLE1, ZNF526, LIN37, WDFY4, ADAMTS15, SLC38A9,
WDR81, EEPD1, ZNF324, DCDC1, FAM231A, AMBRA1, LOC102723475, TMEM229B, PAPLN, RPUSD2, MKS1, RP1-130H16.18, ZKSCAN4, PHF24, FAM222B, ZNF691, ZBTB45, EPPK1, PCYOX1L, RP11-331G2.6, SMIM35, ARHGEF5, GADL1, FLT4, XIRP1,
CHODL, SGSM1, IL38, RP11-308D16.2, CTD-3214H19.4, ARHGAP4, KCNJ1, SYNPO2L, BP-2171C21.4, NOTCH3, HMCN2, CACNA1I, MED26, CCN5, ZFP28, KRT33B, SPHKAP, LPO, RASA4, SYNPO, MAP1S, ABCA8, PGGT1BP1, GPATCH3, PPP1R10

Down-regulated or lower (250):
VPS37A, ZFP36L2, GADD45A, MEF2C, PRNP, GCLM, DEPDC1, UFM1, RC3H2, CNIH1, NHLRC2, LRRC58, FERMT2, ARSJ, SYNJ2BP, PDCD10, CYCS, WWC2, PIP5K1A, ARL5B, PHLDA2, PRMT3, CDC50A, MANEA, STK38L,
OSBPL8, PTER, NUP58, YES1, ARL5A, SEPTIN10, MICB, DUSP14, CAV2, MEF2A, UFL1, TPD52, MTX3, FOXN2, SHISA3, CMTM6, NEDD1, BNIP3, SPAG1, SLK, PBRM1, SGCB, TACC1, MAP1LC3B, MAPK6,
CUL2, SP3, SMC5, RNF6, SETD7, DLAT, TRUB1, RIMOC1, ARL13B, CPEB4, CILK1, DYNLT3, UBE2W, PTP4A1, RAP2A, MOB1B, MBLAC2, ASPH, ELL2, RAB6A, BNIP2, CD2AP, EEA1, SCML1, IMPA1,
ZNF451, GTF2A1, LIN7C, RASSF8, ZDHHC20, SGPP1, SIKE1, ATF1, RHOBTB3, EDIL3, LMAN1, FGF5, ATP6V1C1, SLC25A24, SBDS, CDK1, FST, REEP5, KIF14, RAB12, ZHX1, PRDX3, RMND5A, KITLG, PLCXD3,
AKAP11, FAR1, ARPP19, EMP1, MAL2, STAG2, TRAM1, SCOC, SUCLA2, MBNL1, QKI, TMX3, CLINT1, POLR2K, HMGCS1, KIF5B, CDC73, CXCL8, FYTTD1, ROCK2, TMEM263, GFPT1, RLIG1, LYPLA1, LYSMD3,
MZT1, PPP3CA, MBNL2, ZNF24, MNAT1, SACM1L, SSX2IP, ZNF146, TMEM245, UBL3, GNB4, RAB5A, PAWR, TMEM209, KLHL8, CDH11, TMTC3, CKAP2L, ARCN1, CFAP20, SLC4A7, ABI3BP, MBTPS2, UHMK1, EXOC5,
ROCK1, ERRFI1, ESM1, RP2, HIF1A, SPRED1, DDX21, NUP35, CERS6, MAP9, GULP1, ADAM9, ATL3, PERP, GAS2L3, BDP1, CDC42BPA, GPBP1L1, PTPN11, DARS1, STYX, HMMR, ESF1, ALDH1A3, CAMK2D,
HLTF, CEP135, ENOPH1, SNAPC1, PLOD2, OSTM1, RIPK2, SOCS4, CYRIB, GABARAPL2, SEMA3C, GABPA, LARP4, AFF4, RB1, EIF5A2, TMX1, STK39, FSTL1, ACSL4, BPNT2, DCK, ANKRD13C, PRRG1, USP14,
TXNRD1, USP12, APOOL, MMADHC, KIAA0040, PPAT, NFAT5, FAM3C, WWTR1, CXCL1, TFPI2, JKAMP, PDZD8, C5orf24, AHCTF1, SLC30A1, CCNC, POLR3G, RHEB, CDK17, SKAP2, STK26, ZEB1, PICALM, ARL1,
MLLT11, HSPA13, CHM, FZD6, SLC7A11, RPRD1A, ANP32E, RDX, SMCHD1, KCTD9, GOLIM4, SAV1, EPDR1, ANLN, ATAD2, GPD2, SLC35F5, RRM2B, TFAM, ABHD10, FAM91A1, ENPP4, NUDCD1, NCEH1, ADIPOR1

Set: Tristetraprolin Disables Maintenance Impairing GSE87532 1
Study: GSE87532
